# GSE200352_11_v_3_pparg_mouse

Organism: Mus musculus (genes given as human orthologs)
Source: Harmonizome dataset RummaGEO Gene Perturbation Signatures
Set type: gene perturbation
Association: gene-gene perturbation associations by differential expression of genes across RNA-seq samples from NCBI GEO
Measurement: gene expression by RNA-seq

n c liver gender male control mouse diet high fat (18 weeks) followed 16 weeks cholestrol fructose disease state non alcoholic steatohepatitis vs hf ko liver gender male hepatocyte specfic ppargamma 16 weeks high fat diet (34 weeks) disease state steatosis (RummaGEO, )

Increased expression (490):
ABCC6 ABHD14B ACY1 ADAMTS19 ADH4 ADH5 ADH7 ADI1 ADK AFM AGMAT AGT AGXT AHSG AKR1D1 ALB ALDH16A1 ALDH8A1 ALG11 ALG6 AMBP AMDHD1 ANG ANKS4B APEH
APIP APOA1 APOF APOH APOM ARFGAP2 ARHGAP26 ARHGEF10L ARMC1 ARRDC2 ARRDC4 ASGR2 ASL ASPDH ASS1 ATG3 ATOSA ATP1A1 ATP5MC1 ATP5PD AVPR1A AZGP1 B3GALNT2 BAAT BBOX1
BCAR3 BCAT2 BHMT2 BMP1 BRDT C1D C1orf115 C1orf74 C1RL C5 C8B C8G CA5B CA8 CADPS2 CAMK2N1 CANT1 CAPN10 CASP3 CBS CD302 CDADC1 CDO1 CEBPA CELSR1
CENPX CFAP68 CFB CFI CFLAR CHAC2 CHIC1 CHMP2A CISD2 CLCC1 CMTM8 CNN1 CNOT9 COG2 COPZ1 COX16 COX7B CPN2 CREB3L3 CRIP2 CTH CTSH CUTC CWF19L1 CWF19L2
CXCL12 CXXC5 CYP17A1 CYP51A1 DCAF13 DCUN1D1 DERL2 DEXI DGAT2 DGCR2 DHCR7 DHFR DHRS1 DHRS3 DMAC2 DMD DNAJB11 DNAJC22 DNAJC25 DNAJC3 DNPH1 DPYD DPYS DQX1 EBP
ECE1 ECSIT EHBP1 EI24 EIF2A EIF2B1 EMC2 ENDOG ENHO ENPEP ENPP1 EPOP ERAP1 ERG28 ERO1B ERP44 ESR1 ETFB ETNK2 ETNPPL EXTL1 F10 F7 F9 FAAH
FAHD1 FAM234B FAM47E FAM8A1 FBP1 FBXO34 FDFT1 FETUB FGA FGB FGFR4 FGG FH FN3K FN3KRP FNDC4 FRAS1 FTCD FTSJ3 GAMT GANAB GC GCLM GDA GDI2
GGACT GHRL GJB2 GLS2 GLUD1 GNA14 GNAT1 GNMT GOT1 GPATCH11 GPC4 GPD1L GPLD1 GRAMD1C GRB7 GUCY2C HABP2 HACL1 HAGH HAL HARS1 HDHD3 HEBP1 HERPUD1 HGFAC
HLF HMGCR HMGCS2 HMGN5 HNF4A HOGA1 HOMER2 HSD11B1 HSD17B7 IAH1 IDI1 IFT27 IGFALS IGFBP4 IKBKB IL11RA IL18 IL1RAP INHBC INSIG1 ITIH1 ITIH2 ITIH3 ITIH4 ITPR2
IYD KALRN KANK2 KAT8 KCNK10 KCNN1 KCTD7 KDELR2 KIFC2 KLB KLKB1 KNG1 KYAT1 KYAT3 LAMP2 LARP1B LCAT LDLR LEAP2 LGR4 LIN7A LPIN1 LRIT2 LRRC3 LRTM1
LSS LUC7L2 MAFG MAOA MAOB MAST3 MAT1A MBL2 MED12L MED19 MEMO1 METAP1D MID1IP1 MIMS2 MMAB MN1 MOCS1 MOCS2 MOGS MOSPD2 MPC2 MPND MPZL2 MRPL15 MRPL24
MRPL41 MRPS35 MSMO1 MSRB1 MTFP1 MTHFD1 MTSS1 MVD MVK NAGS NAPRT NARF NDFIP1 NDRG2 NDUFB10 NECAB1 NFX1 NFYB NHERF1 NICN1 NIT2 NLRP6 NNMT NOSTRIN NOTUM
NR1I3 NR5A2 NSA2 NSDHL NTN3 OCIAD2 OGFRL1 ORC3 ORMDL1 PA2G4 PAH PCGF5 PCSK5 PCSK9 PDCD2 PDCD4 PDF PECR PELI1 PEMT PER2 PEX5L PFKM PGCKA1 PGPEP1
PIGR PIGX PIPOX PITPNB PKNOX1 PLA1A PLG PNN PNRC2 PON1 POU2AF2 PPIB PPM1L PPP1R3C PPP4R4 PRCC PREP PREPL PRKD3 PRLR PROC PRODH2 PROSER2 PROZ PRPS1
PRR14 PTDSS1 PTK6 PUS3 QPCTL RAB23 RAB3A RANBP10 RASSF7 RBBP5 RBM4 RCBTB1 RCL1 RDM1 RGL3 RITA1 RMDN1 RNASE4 RNASEH2C RNF139 RNF144B RPF1 RPL3 RPRD1A RTF1
RTP3 S1PR1 S1PR5 SAA4 SARNP SAT2 SCLY SCNN1A SCRN2 SCRN3 SDC1 SDC2 SDC4 SDR9C7 SELENOT SEPHS2 SERPINA6 SERPINC1 SERPIND1 SERPINF2 SERPING1 SHH SHMT1 SHROOM1 SIGIRR
SKIC2 SKIC8 SLC10A1 SLC17A1 SLC17A2 SLC17A3 SLC19A2 SLC1A2 SLC22A7 SLC25A23 SLC26A1 SLC29A1 SLC2A5 SLC31A1 SLC37A4 SLC38A2 SLC38A3 SLC39A8 SLC3A1 SLC46A3 SLC71A1 SLCO2A1 SLCO2B1 SMLR1 SMOC1
SNRPD3 SPATA2L SPATA6L SQLE SQOR SREBF2 SS18L2 ST13 STARD13 STARD4 STAT3 STK16 STK4 STXBP6 SULT1A1 SULT1B1 SURF2 SYT3 TBCCD1 TCAIM TCP1 TDO2 TERT TESK2 TFB1M
TFCP2 TIAL1 TIAM2 TINAGL1 TM6SF2 TM7SF2 TMEM126B TMEM14A TMEM25 TMEM256 TMEM278 TMEM69 TMEM86B TMIE TPST1 TSPAN12 TSPAN31 TTC23 TTC36 TTC9C TTR TWNK UBE2E3 UBE2R2 UFSP2
UQCRB UROC1 UTP3 VMO1 VTN VWCE WDR12 XRCC5 YEATS4 ZAP70 ZBTB48 ZDHHC6 ZNF385B ZNF444 ZNF707

Decreased expression (631):
ABCC3, ABCC4, ABCG1, ABHD2, ABI3, ABLIM1, ACAA1, ACER3, ACOT9, ACSL4, ACYP2, ADAM11, ADAMTS15, ADAMTS2, ADAMTS4, ADAMTS9, ADAMTSL1, ADCY6, ADD1, ADGRG2, ADGRV1, AEBP2, AGGF1, AJUBA, ALPL,
AMZ2, ANKRD40, ANLN, ANO6, ANXA2, ANXA3, ANXA4, ANXA5, APLP2, APRT, AREG, ARHGAP10, ARHGAP11A, ARHGAP22, ARHGAP23, ARHGEF16, ARHGEF40, ARHGEF7, ARHGEF9, ARL11, ARL8A, ARMCX4, ASAP1, ASMT, ASZ1,
ATG16L2, ATP9A, ATP9B, ATXN10, B4GALT2, B4GALT5, B4GALT6, BARX2, BASP1, BRINP2, BTBD10, BTC, BUB1B, C11orf86, C19orf33, C9orf72, CA12, CA2, CABP1, CACNA2D1, CACNG7, CAMK2D, CAPN2, CAPNS1, CASZ1,
CAV1, CAV2, CBFA2T3, CBLC, CCDC120, CCDC80, CCL2, CCN1, CCND1, CCNE1, CD14, CD151, CD248, CD276, CDC42, CDC42SE1, CDCP1, CDK6, CDKN1A, CDYL, CENPF, CENPT, CEP170, CEP192, CEP78,
CFAP20DC, CFAP221, CFAP276, CFAP54, CFAP92, CFD, CGREF1, CHKB, CHMP2B, CHRNB1, CIB3, CIDEA, CIDEC, CKAP4, CLBA1, CLCF1, CLEC12A, CLEC5A, CLMB, CLMP, CLSTN3, CMAS, CNTNAP1, COL12A1, COL1A1,
COL1A2, COL3A1, COL4A1, COL4A2, COL5A1, COL5A2, COLGALT1, CPT1B, CRAT, CREB3L1, CREB5, CRIM1, CRYZ, CSAD, CTPS1, CTSD, CTSE, CTSW, CTTN, CUEDC1, CXorf38, CYP1B1, CYP21A2, DAB2IP, DBN1,
DCST2, DDAH2, DDR1, DDX4, DEGS2, DENND2B, DENND4B, DGKD, DGKZ, DHRS7B, DHRS9, DIPK2A, DLG5, DRC2, DUSP22, DUSP3, DUSP4, DUSP8, DYNC2LI1, E2F3, ECSCR, EDNRA, EEIG1, EFEMP2, EFNA4,
EFS, EHD4, EHHADH, EIF4G3, ELMO1, ELMO2, ELOVL7, EMILIN1, ENC1, ENO2, ENTPD2, EPB41L1, EPHB2, ERMP1, EVI2A, FA2H, FABP5, FAM124A, FAM3C, FAM89A, FBN1, FBXW4, FEZ2, FGFR1, FHIP1B,
FHL3, FITM1, FITM2, FKBP10, FKBP1A, FLNA, FLNC, FLRT2, FOSL2, FOXJ1, FOXJ3, FRMD6, FRRS1, FSD2, FSTL1, FSTL3, FXYD5, FZD6, FZR1, GAL3ST1, GALK1, GALNT7, GAS2L1, GASK1B, GATB,
GATM, GDE1, GGCT, GIPC2, GIT1, GJA5, GLIS2, GNB1, GOLM2, GOLT1B, GPAT3, GPC2, GPC6, GPNMB, GPR137B, GPR173, GPR39, GPRASP3, GPRC5B, GPT2, GPX4, GPX7, GRAMD1B, GRHL1, GRHL3,
GSKIP, GTF2IRD1, GYG1, H1-2, HAUS8, HDAC7, HDGFL3, HEY1, HIP1R, HK2, HKDC1, HMGB3, HMGCL, HPRT1, HR, HSD17B11, HSDL2, HSPB1, HUNK, HYCC1, IARS2, IFNGR2, IFNLR1, IGSF11, IL10RB,
INAVA, INSYN1, IQGAP1, IQGAP3, IQSEC1, IRAG1, ISYNA1, ITGA2, JAG1, JPT1, KBTBD11, KBTBD12, KCNA6, KCTD3, KDELR3, KDSR, KIAA0930, KIF1A, KIFC3, KLHL29, KRT18, KSR2, LAD1, LAMB1, LAMC1,
LAPTM4B, LCP1, LEPROTL1, LGALS1, LGALS3, LIMCH1, LIMK1, LOXL1, LPCAT2, LPCAT3, LPL, LRFN3, LRRC14B, LRRC55, LRRC8B, LRTM2, LTBP3, LY6D, MAMLD1, MAN2A2, MANBA, MAP1A, MAP2, MAP3K13, MAP4K4,
MAP7D1, MAPK11, MAPKAPK2, MAPRE3, MAST2, MBD4, MCUB, MDFIC, MEF2D, MEGF8, MEIG1, MELTF, MFAP2, MFAP3L, MFAP4, MICALL2, MICU2, MIER2, MLPH, MMP12, MPDU1, MPP7, MTHFD1L, MUC1, MYC,
MYH10, MYH15, MYH7B, MYL12B, MYO1C, MYO1D, MYO9B, MYOM1, NAGK, NANS, NAP1L1, NATD1, NCEH1, NCK2, NCOA7, NECTIN2, NEK2, NID1, NIN, NLN, NLRP1, NME9, NPL, NRG1, NTRK2,
NUAK1, NUDT18, OLIG1, OSBPL3, OSBPL7, OTOS, OXCT1, P3H3, PACRG, PACS2, PALM2AKAP2, PALMD, PAQR7, PC, PCDH9, PDE4A, PDE5A, PDGFA, PDGFRB, PDHA1, PDLIM2, PEA15, PEX11A, PFKFB4, PGAP4,
PGAP6, PGM3, PGS1, PHF13, PHLDB1, PHOSPHO1, PIEZO1, PIGP, PIK3AP1, PIP4K2C, PITPNM1, PKD2L1, PLA2G12A, PLA2G6, PLEKHA1, PLEKHG2, PLEKHM2, PLEKHS1, PLIN2, PLIN4, PLSCR4, PLTP, PMEPA1, PNCK, PNPLA2,
PPM1H, PPP1R9B, PPP2R1A, PPP2R2D, PRF1, PRKG2, PROCA1, PRRG4, PRUNE1, PSD4, PSMD8, PTCH2, PTCHD1, PTGER4, PTPN21, PTPN5, PTPRA, PYROXD2, RAB34, RAB7B, RAD51, RALGPS2, RAP1GAP2, RAPGEF2, RARRES1,
RASA2, RASAL1, RASSF1, RBMS1, RBPMS, REEP5, RGS14, RGS19, RHBDF1, RIN1, RNF125, RNF145, RNF150, RNF180, ROBO2, ROCK2, RPLP0, RRAS2, RTF2, RTN4RL2, RUFY4, S100A11, SACK1A, SACK1F, SAMD13,
SAMD4B, SCAMP5, SCCPDH, SDR39U1, SEMA3B, SERINC2, SETD7, SH3BGRL2, SH3PXD2B, SHROOM3, SLAMF9, SLC12A4, SLC15A3, SLC16A1, SLC18A1, SLC23A2, SLC24A1, SLC25A33, SLC35F2, SLC36A4, SLC39A6, SLC44A3, SLC48A1, SLC52A2, SLC5A6,
SLC7A8, SLC9A6, SLCO3A1, SLX4, SMPD3, SMPDL3A, SMURF1, SOWAHC, SPAG5, SPARC, SPATS2L, SPEG, SPG21, SPIRE2, SPON2, SPP1, SPRYD3, SPTAN1, SPTBN1, SPTLC2, SRC, ST6GALNAC2, STAT5A, STING1, STK10,
STK39, STX12, STX1A, SUCO, SUFU, SYN1, SYNJ2, SYNPO, SYNPO2, SYT14, SYT9, TACC3, TAGLN2, TBC1D1, TBC1D20, TBXA2R, TC2N, TCAF2, TCTN3, TDRP, TEN1, TEP1, TFF2, TGFA, TGFB2,
TGFBR2, TGIF1, TGM2, THEMIS, TINAG, TJP2, TLCD5, TLR5, TM4SF20, TMBIM1, TMC8, TMCC3, TMEM120A, TMEM132A, TMEM268, TMEM50B, TMEM64, TMEM65, TMEM71, TMEM86A, TMEM98, TNFRSF12A, TNNI3, TNRC18, TOX2,
TP53, TPD52L2, TPM1, TPM4, TRAF3, TREH, TRERF1, TRIB3, TRIM59, TRIM68, TRIM7, TRIO, TRIQK, TRMT9B, TSPAN18, TTC3, TUBB2A, TUBB6, TUFT1, TUSC3, TUT4, UAP1L1, UBQLN2, UCP3, UNC119,
UNC45A, UNC5A, UNC5B, USP20, USP43, VASH1, VCL, VNN1, VPS41, WDR1, WDR73, WDR93, WFDC3, WNT5A, WNT7A, WSB2, WWTR1, XRCC3, XYLT1, YWHAH, YWHAZ, ZBTB47, ZDHHC8, ZFAND2A, ZFP28,
ZFPM2, ZNF217, ZNF362, ZNF423, ZNF703, ZNF704

Study: GSE200352
Link: https://rummageo.com/term-search?q=GSE200352
